Gene set: BRD-K42500029_-666_MCF7_6.0_h_10.0_um
Species: Homo sapiens
Database: Harmonizome dataset LINCS L1000 CMAP Signatures of Differentially Expressed Genes for Small Molecules
Set type: small molecule perturbation
Association: gene-small molecule associations by differential expression of gene following small molecule perturbation
Measurement: gene expression by L1000 assay

Increased expression (13):
- MFAP5 (microfibril associated protein 5)
- KAZN (kazrin, periplakin interacting protein)
- TXNDC9 (thioredoxin domain containing 9)
- QPCT (glutaminyl-peptide cyclotransferase)
- CPB1 (carboxypeptidase B1)
- ENPP1 (ectonucleotide pyrophosphatase/phosphodiesterase 1)
- CLGN (calmegin)
- EVI2A (ecotropic viral integration site 2A)
- ALOX5 (arachidonate 5-lipoxygenase)
- FKBP11 (FKBP prolyl isomerase 11)
- SYT1 (synaptotagmin 1)
- 1060P11.3
- SRRM2 (serine/arginine repetitive matrix 2)

Decreased expression (3):
CLTC, PGK1, SET
